Silenced gene: KLRG2
Species: Homo sapiens
Database: CM4AI KOLF21J CRISPRi Gene Perturbation Atlas, Harmonizome

Up-regulated genes (289):
ABCA8, ACP4, ACTL10, ADAM20, ADAMTS9, ADAT3, ADTRP, AGL, AGR2, AGTR1, ALDH8A1, ALOX15B, AMIGO3, ANKRD30B, ANKRD33, ANO3, APEX2, APOL6, ARL5C, ARMS2, ASAH2, ASPG, ASPSCR1, ATG7, ATOH1,
AVPR1A, AZU1, BICRA, BLNK, BLTP2, BPI, BRINP3, BSX, BTK, C10orf67, C1QL1, C1QTNF9, CAB39L, CABP7, CATSPERT, CAVIN2, CCDC198, CCDC42, CD177, CD27, CD86, CDCP2, CDH15, CDKN2B, CELA1,
CEP15, CEP295NL, CES4A, CFHR3, CHORDC1, CHRNA5, CHRNG, CLDN34, CLDN5, CLEC4G, CLMB, CMTM5, CORO6, CPLX4, CRB2, CRHR1, CRLF3, CSAG1, CTAGE9, CTDSPL2, CXCR4, CYBB, CYP2D6, CYP4B1, DLGAP3,
DLK1, DLL4, DMRT3, DNAH8, DQX1, DUSP29, E2F4, EIF2B1, EMP1, ENPP3, EQTN, ERFL, ERICH3, ERVW-1, ESX1, FAM177B, FAM209B, FAM3D, FAM9C, FBXO39, FBXO40, FCRLB, FGF6, FRK, GCOM1,
GH1, GJD2, GLT6D1, GNA14, GOLGA6B, GPAT2, GPR179, GPR26, GRIK4, GRIN2B, GRTP1, HCFC2, HCRTR2, HDGFL2, HES2, HGD, HKDC1, HMX3, HRG, HSF4, HSF5, ICAM2, IER5L, IGIP, IGSF9B,
IQCC, IQCF3, IRF8, KCNA1, KCNJ8, KHDC3L, KLF4, KLHDC1, KLHL35, KLHL9, KLK6, KMO, KRT3, LAMTOR5, LCN15, LEKR1, LGALS14, LGALS4, LIF, LOC124906010, LRFN2, LRRC61, LRRTM1, MAEL, MAGEC3,
MANBA, MANSC4, MED31, MINDY4B, MMP19, MMP28, MMP3, MUC20, MYO15A, MYOCOS, NANOGP8, NARS2, NAT2, NCAPH, NDRG1, NDUFA2, NDUFAF5, NELL1, NHLH1, NHSL2, NKPD1, NOTCH2NLB, NPIPA8, NPY1R, NR1H4,
NT5C1B, NUPR1, NUTM1, OIT3, OLAH, OOSP1, OR1F1, OR1M1, OR2A1, OR2AT4, OR52E6, OR52N2, OR56A4, OR5A2, OTOGL, OVOL1, OXCT2, OXGR1, P2RX6, PAIP2B, PAK5, PAPOLB, PARP15, PAX5, PAX6,
PCDHB14, PCDHGA4, PCDHGA7, PCDHGB3, PDE1B, PF4V1, PGLYRP1, PIGZ, PIP4K2B, PLB1, PLEKHG7, PLK5, PLOD3, PNMA5, PNPLA7, POLA1, PRDM6, PRM1, PRR22, PTAFR, PTH1R, PTPRB, PTPRG, PTPRH, RAB36,
RAPGEF3, RASA4, RASGEF1C, RBBP8NL, RBM44, RELT, RGCC, RHCG, RHOJ, RIIAD1, RIPPLY2, RPP25L, S100A5, SALL4, SCNN1D, SERPINB2, SERPINB3, SERTM2, SETD6, SHROOM1, SIGLEC9, SLC23A3, SLC46A3, SLC6A3, SLX1B,
SPACA9, SPMAP2L, SPMIP10, STAMBPL1, STOML3, STX11, SYNGR4, TCN1, TDRD10, TEX46, TIE1, TMEM229A, TMEM68, TMEM86B, TMX1, TRADD, TREX2, TRIM74, TRUB1, TSGA10IP, TSPAN8, TUBA8, TUSC2, UBE2J1, UBE2NL,
ULBP1, UMOD, URB2, UTF1, UTRN, VGLL3, WAS, WNT16, ZBTB42, ZBTB9, ZNF215, ZNF585A, ZNF610, ZP2
